BRD-K54997624_BYL719_BT20_24_h_3.33_um
Homo sapiens, Harmonizome dataset LINCS L1000 CMAP Signatures of Differentially Expressed Genes for Small Molecules

Set type: small molecule perturbation
Association: gene-small molecule associations by differential expression of gene following small molecule perturbation
Measurement: gene expression by L1000 assay

Increased expression (66):
1060P11.3, ABHD4, AQP3, AZGP1, BCL6, BNIP3L, BTG2, CCDC28A, CD52, CDK19, CEACAM6, CFB, CITED2, CLEC2B, CXADR, CYTH1, DAPK1, DDX17, ERBB3, F11R, FKBP1B, FOXO4, FST, FZD7, GJA1,
GLUL, GRB10, H1-2, H2AC6, H2BC12L, H2BC5, HECA, HLA-DPA1, IFNGR1, IRS2, KLHDC2, KLHL24, KRAS, LBH, LGALS8, LUC7L3, MAN1A1, MSMB, MT1F, MT1G, MXI1, OPN3, OXTR, PIK3IP1, PLIN2,
RAB31, RBM47, RGL1, RGS1, SAT1, SERINC5, SERPINF1, SGK1, SH3BGRL, STON1, TCF4, TGIF1, TNS1, TSC22D3, WASHC4, YPEL5

Decreased expression (43):
- LRP8 (LDL receptor related protein 8)
- MCM2 (minichromosome maintenance complex component 2)
- COPS6 (COP9 signalosome subunit 6)
- TLR4 (toll like receptor 4)
- HOXB6 (homeobox B6)
- RRM2 (ribonucleotide reductase regulatory subunit M2)
- ALDOA (aldolase, fructose-bisphosphate A)
- SET (SET nuclear proto-oncogene)
- MYBL2 (MYB proto-oncogene like 2)
- PFN2 (profilin 2)
- GINS2 (GINS complex subunit 2)
- DDX10 (DEAD-box helicase 10)
- G0S2 (G0/G1 switch 2)
- MMP12 (matrix metallopeptidase 12)
- PRDX2 (peroxiredoxin 2)
- CD24 (CD24 molecule)
- FABP5 (fatty acid binding protein 5)
- CDC25A (cell division cycle 25A)
- UBE2E3 (ubiquitin conjugating enzyme E2 E3)
- DTL (denticleless E3 ubiquitin protein ligase adapter)
- TIMM8B (translocase of inner mitochondrial membrane 8 homolog B)
- TYMS (thymidylate synthetase)
- MCM6 (minichromosome maintenance complex component 6)
- PNP (purine nucleoside phosphorylase)
- KCNJ15 (potassium inwardly rectifying channel subfamily J member 15)
- FLRT3 (fibronectin leucine rich transmembrane protein 3)
- PAPSS2 (3'-phosphoadenosine 5'-phosphosulfate synthase 2)
- KCTD12 (potassium channel tetramerization domain containing 12)
- PAICS (phosphoribosylaminoimidazole carboxylase and phosphoribosylaminoimidazolesuccinocarboxamide synthase)
- S100A6 (S100 calcium binding protein A6)
- NME1 (NME/NM23 nucleoside diphosphate kinase 1)
- MCM3 (minichromosome maintenance complex component 3)
- CSE1L (chromosome segregation 1 like)
- NOLC1 (nucleolar and coiled-body phosphoprotein 1)
- CDC20 (cell division cycle 20)
- PARP1 (poly(ADP-ribose) polymerase 1)
- SLC2A4RG (SLC2A4 regulator)
- ATP1B1 (ATPase Na+/K+ transporting subunit beta 1)
- LIPG (lipase G, endothelial type)
- CDC6 (cell division cycle 6)
- S100A9 (S100 calcium binding protein A9)
- PPIF (peptidylprolyl isomerase F)
- HOXC10 (homeobox C10)
